# AF-73-HJ84_1uM

Organism: Homo sapiens
Source: Harmonizome dataset NIBR DRUG-seq U2OS MoA Box Gene Expression Profiles
Set type: drug perturbation
Association: gene-drug perturbation associations by differential expression of gene following drug perturbation
Measurement: gene expression by RNA-seq

Dose=1uM, (1S,2S,5R)-3-N-[(7-chloronaphthalen-1-yl)methyl]-2-N-(pyridin-3-ylmethyl)-3-azabicyclo[3.1.0]hexane-2,3-dicarboxamide, Kallikrein-related Peptidase 7 (KLK7) Inhibitor targeting KLK7 (Novartis, 25144336)

Increased expression (92):
- LGALS3BP (galectin 3 binding protein)
- LSM7 (LSM7 homolog, U6 small nuclear RNA and mRNA degradation associated)
- VIM (vimentin)
- FKBP1A (FKBP prolyl isomerase 1A)
- MYL6 (myosin light chain 6)
- RPL18 (ribosomal protein L18)
- RPL18A (ribosomal protein L18a)
- THOC6 (THO complex subunit 6)
- VAPA (VAMP associated protein A)
- RPS28 (ribosomal protein S28)
- RPL28 (ribosomal protein L28)
- HSPB1 (heat shock protein family B (small) member 1)
- CDC20 (cell division cycle 20)
- RHOG (ras homolog family member G)
- VPS28 (VPS28 subunit of ESCRT-I)
- PFN1 (profilin 1)
- TRAP1 (TNF receptor associated protein 1)
- SCARA3 (scavenger receptor class A member 3)
- PGP (phosphoglycolate phosphatase)
- ZNF740 (zinc finger protein 740)
- TUBB (tubulin beta class I)
- PSMB5 (proteasome 20S subunit beta 5)
- URGCP-MRPS24 (URGCP-MRPS24 readthrough)
- SHMT2 (serine hydroxymethyltransferase 2)
- DESI2 (desumoylating isopeptidase 2)
- C19orf33 (chromosome 19 open reading frame 33)
- UQCRQ (ubiquinol-cytochrome c reductase complex III subunit VII)
- MYL9 (myosin light chain 9)
- SELENOM (selenoprotein M)
- RPS21 (ribosomal protein S21)
- SNRPA (small nuclear ribonucleoprotein polypeptide A)
- SELENOW (selenoprotein W)
- TNNI3 (troponin I3, cardiac type)
- MAP1S (microtubule associated protein 1S)
- PKIG (cAMP-dependent protein kinase inhibitor gamma)
- TRIM64 (tripartite motif containing 64)
- FXYD6-FXYD2 (FXYD6-FXYD2 readthrough)
- PDXK (pyridoxal kinase)
- NDUFA11 (NADH:ubiquinone oxidoreductase subunit A11)
- ZMPSTE24 (zinc metallopeptidase STE24)
- PRAF2 (PRA1 domain family member 2)
- LGALS1 (galectin 1)
- PEF1 (penta-EF-hand domain containing 1)
- MAGED1 (MAGE family member D1)
- SCAND1 (SCAN domain containing 1)
- PAFAH1B3 (platelet activating factor acetylhydrolase 1b catalytic subunit 3)
- C12orf57 (chromosome 12 open reading frame 57)
- TINAGL1 (tubulointerstitial nephritis antigen like 1)
- SLC25A6 (solute carrier family 25 member 6)
- PPIB (peptidylprolyl isomerase B)
- PYCR3 (pyrroline-5-carboxylate reductase 3)
- CAPNS1 (calpain small subunit 1)
- ENO1 (enolase 1)
- POLR2I (RNA polymerase II subunit I)
- SF3B6 (splicing factor 3b subunit 6)
- GRINA (glutamate ionotropic receptor NMDA type subunit associated protein 1)
- MYL12B (myosin light chain 12B)
- TPI1 (triosephosphate isomerase 1)
- APRT (adenine phosphoribosyltransferase)
- ATP5F1D (ATP synthase F1 subunit delta)
- MCM5 (minichromosome maintenance complex component 5)
- FES (FES proto-oncogene, tyrosine kinase)
- MVK (mevalonate kinase)
- MAPK12 (mitogen-activated protein kinase 12)
- PPP2R1A (protein phosphatase 2 scaffold subunit Aalpha)
- PIH1D1 (PIH1 domain containing 1)
- PPDPF (pancreatic progenitor cell differentiation and proliferation factor)
- PLCB3 (phospholipase C beta 3)
- OAZ1 (ornithine decarboxylase antizyme 1)
- ARL2 (ARF like GTPase 2)
- NAT14 (N-acetyltransferase 14 (putative))
- CD151 (CD151 molecule (Raph blood group))
- RPS9 (ribosomal protein S9)
- PHPT1 (phosphohistidine phosphatase 1)
- MFAP2 (microfibril associated protein 2)
- GNB2 (G protein subunit beta 2)
- NDUFS7 (NADH:ubiquinone oxidoreductase core subunit S7)
- TACC3 (transforming acidic coiled-coil containing protein 3)
- TNNT1 (troponin T1, slow skeletal type)
- PDZD2 (PDZ domain containing 2)
- PPP4C (protein phosphatase 4 catalytic subunit)
- PRRX2 (paired related homeobox 2)
- TBCB (tubulin folding cofactor B)
- IFITM2 (interferon induced transmembrane protein 2)
- KRT81 (keratin 81)
- CLTB (clathrin light chain B)
- CST3 (cystatin C)
- COX8A (cytochrome c oxidase subunit 8A)
- NTMT1 (N-terminal Xaa-Pro-Lys N-methyltransferase 1)
- IMPDH2 (inosine monophosphate dehydrogenase 2)
- NDUFS4 (NADH:ubiquinone oxidoreductase subunit S4)
- POLD2 (DNA polymerase delta 2, accessory subunit)

Decreased expression (109):
SEC14L2, AVPI1, AGO2, TCF15, NME1-NME2, TXN2, YME1L1, SMU1, HNRNPA3, PPP3CA, C9orf85, CCT6A, EEF1A1, SNRPC, TMED2, RBPJ, SSR1, NDUFAF8, IMMT, GSR, SERINC3, TXNL4A, OCIAD2, LEPROT, OAZ2,
POLE3, GNAS, UHMK1, IFT20, SLC12A4, TMA7, CARS2, TAF11, TAF13, ELP6, BLOC1S4, ACTR10, HNRNPA2B1, HNRNPA1, RPL4, UQCRH, FOXD1, SDHAF4, MRPS9, ARPC1B, CMTM3, NAB2, SLC38A2, TUBA1B, IL11RA,
RAB15, MRPS27, RPS12, PRKRA, CTSV, COTL1, CTSC, FBXW7, PTPN2, NT5C2, NSMCE3, ZNF598, FAM219B, ITM2C, EIF4G2, JPT1, LEPROTL1, GLI3, HNRNPF, TMEM25, NDUFAF2, MAD2L1, ZNF384, LIN7C, PLEKHO2,
DUSP8, COA4, CBX4, DHRS2, PEX19, SYNGAP1, PROCR, SH3PXD2A, DTD1, CYTH1, PDCD5, NOB1, KHDC1, ALG1, RPS7, ELMO2, NOL7, MRPL14, TERF2, WWC1, HMGCL, CDK7, MRPL43, RPL3, GTF2H5,
ATG5, MAGEA1, TCTA, HSPA8, AKAP1, ANKRD10, CASP4, XAGE1A, PAAF1

Link: https://pubchem.ncbi.nlm.nih.gov/compound/25144336
